Organism: Rattus norvegicus
Source: Enrichr library DrugMatrix
Set type: genes differentially expressed in rat or human cells and tissues after a compound
Resource: https://ntp.niehs.nih.gov/drugmatrix/

Up-regulated or higher (327):
A2m, Aadat, Abcb6, Acaa2, Acads, Acly, Acox2, Acsl5, Acss2, Acy1, Adora3, Auh, Ahcy, Aif1, Akr1c14, Akr1d1, Akt1, Amfr, Amigo3, Ap2m1, Apoa1, Apoa2, Apoe, Apoo, Arap1,
Arhgef19, As3mt, Tat, Atp1b3, Atp5f1a, Atp5f1c, Atp5mc1, Avpr1a, Banf1, Bckdhb, Bola3, Bpnt1, Brd4, Bri3, Brk1, C1qa, C1qb, C1qbp, C1qc, C1s, C3, Ca5a, Cars1, Cavin3, Cbs,
Cd302, Cd74, Cdipt, Cfi, Chchd3, Chdh, Chst10, Cideb, Cisd1, Cisd3, Clpp, Clta, Cmbl, Cnp, Col18a1, Comt, Cope, Cops4, Cops9, Copz1, Cox7a2l, Cpb2, Cpn1, Cth, Ctsh,
Ctss, Cxcl1, Cxxc5, Cyb5a, Cycs, Cyp2a2, Cyp2e1, Cyp7a1, Dapk1, Dcxr, Ddc, Derl1, Dgat2, Dhdds, Dhrs1, Dhrs3, Dlat, Dnajb9, Dnajc3, Dnpep, Dph3, Dus1l, Ebp, Eif3g, Eif3h,
Eif4a1, Emc10, Ephx2, Erlin1, Erp29, Etfb, Ethe1, Fads1, Fasn, Fcgrt, Fdft1, Fgf9, Fmc1, Furin, G6pc1, Gabarap, Galnt11, Galnt2, Gamt, Gch1, Gchfr, Gdi2, Glod5, Glyatl2, Gnmt,
Gnpnat1, Gpat4, Gsta3, Gucy1b2, Guk1, Haao, Hadhb, Hexa, HIST1H4B, Hnrnpk, Hnrnpm, Hp, Hpn, Hrg, Hspa5, Icam1, Idi1, Ier2, Igfbp2, Inhbe, Irak1, Irf1, Itih4, Ivd, Jade1,
Kank1, Kdelr1, Kdelr2, Khk, Kmt2b, Lamp1, Lman1, LOC100910973, LOC120101643, LOC120102456, LOC302085, Lsr, Mal2, Man1b1, Manf, Mat1a, Me1, Mgat2, Micos10, Mif, Mocs1, Mpst, Mrpl11, Mrpl14, Mrpl52,
Msmo1, Mst1, Mtarc2, Mvd, Mvk, Ndufa10l1, Ndufv2, Nme2, Nomo1, Nop10, Npc2, Nr1h3, Nr1h4, Nsdhl, Nsun2, Nupr1, Oaf, Os9, Osgin1, P4hb, Pabir1, Pacc1, Pah, Pcca, Pccb,
Pdia4, Pfkfb1, Pgk1, Pgls, Pgrmc1, Phlda3, Pitpnb, Plpp5, Pmm2, Pop5, Popdc2, Ppp4r3a, Prelid1, Proc, Prodh1, Prodh2, Psma5, Psmb3, Psmc2, Psmd5, Psme2, Pts, Qsox1, Rab5if, Ran,
Rbp1, Rexo2, RGD1309362, RGD1561181, RGD1565157, Rnase4, Rnaset2, Rnls, Rpl10, Rpl10a, Rpl12, Rpl21, Rpl23, Rpl29, Rpl32, Rpl35a, Rpl39, Rpl6, Rps10, Rps15, Rps17, Rps19, Rps20, Rps3a, Rps5,
Rps6, Rps7-ps20, Rpsa, Rsl1d1, RT1-Da, RT1-DMb, Rtcb, Samm50, Sc5d, Sdc2, Sdhb, Sec23b, Selenof, Serp1, Serpina10, Serpina11, Serpina7, Slc22a18, Slc25a25, Slc29a1, Slc2a2, Slc31a1, Slc37a4, Slc4a2, Smim14,
Smpd1, Snrnp25, Snw1, Sparcl1, Spcs3, Spop, Spp2, Srm, Ssr2, Ssr3, St3gal6, Stard10, Stbd1, Sult1a1, Sult1e1, Tacr1, Tarbp2, Tbca, Tcp1, Tfrc, Thtpa, Timm13, Tln1, Tm4sf4, Tmed10,
Tmed2, Tmed9, Tmem134, Tmem147, Tmem14c, Tmem214, Tmem97, Tomm22, Tprg1l, Tpt1, Tram1, Trappc6a, Tst, Tubb4b, Tube1, Tyrobp, Ufsp2, UGT1A6, Urod, Use1, Usf2, Vdac2, Vkorc1, Wdr13, Wdr83os,
Wsb2, Yars1

Down-regulated or lower (273):
Abat, Abhd2, Abhd8, Abi1, Acaa1b, Acadl, Acadm, Acox1, Acsl4, Acta2, Adh1c, Adi1, Adra2b, Adtrp, Akr7a3, Alas2, Alb, Aldh3a2, Amacr, Ammecr1l, Ang, Anp32e, Apcs, Apoa5, Apoc1,
Arg1, Arl8b, Atf3, Atp1b1, Atp5pb, Atp6ap2, Atp6v1c1, Azgp1, Baat, Bnip3l, Btf3, Btg2, C18h18orf32, C9, Ca3, Calm2, Cbr4, Ccl6, Cdc42, Cdc50a, Cdc5l, Cdh1, Cdh17, Cdkn1a, Cdo1,
Cdv3l1, Ces1c, CES5, Chka, Clpx, Clu, Coa5, Copb2, Cp, Cpq, Cpt1a, Crym, Ctsf, Ctsl, Cul3, Cxcl12, Cyp1a2, Cyp2c11, Cyp2c22, Cyp2c6, Cyp2u1, Cyp3a18, Cyp4f6, Cyp51, Decr1,
Degs1, Depp1, Dlc1, Dmgdh, Dnajc9, Dpys, Dsp, Ece1, Eci3, Eef1b2, Ei24, Eif5, Emc3, Enc1, Enpep, Esd, Etf1, Fabp1, Fabp7, Fbp1, Fbxo9, Fcna, Fetub, Fh, Ftcd,
Fth1, G0s2, Gbe1, Gc, Gck, Glul, Grhpr, Gsta2, Gstm1, Gstt3, H1f0, Hacl1, Hadh, Hal, Hao2, Herpud1, Hmga2, Hmgb2, Hsd17b10, Hsd17b2, HSD3B, Ifrd1, Ing4, Inmt, Insig2,
Isca2, Itih3, Ivns1abp, Jchain, Klf6, Klf9, Lamp2, Lamtor2, Laptm4b, Lcat, Ldha, Ldhal1, Ldhd, Lipc, LOC100125365, LOC685548, Ltbp4, Lypla2, Macrod1, Map2k5, Marchf6, Masp2, Mcee, Mfsd2a, Mgat4b,
Mogs, Mrpl16, Mrps23, Mrps24, Mrps5, Msrb1, Myo1b, Napa, Naxd, Naxe, Ndufa3, Nfib, Nit1, Nit2, Nlgn2, Nr0b2, Nrep, Nudt4, Oas1k, Orm1, Osbpl9, Otc, Papss2, Parp16, Pck1,
Pdia3, Pdia5, Pex13, Pgap6, Pgrmc2, Phb2, Pmvk, Pnrc1, Pc, Polg2, Pon1, Ppa1, Prdx1, Prph, Psma4, Psme1, Psmg1, Pttg1ip, Pyroxd2, Rab29, Rad23b, Rarres2, Rbis, Rbm39, Rcl1,
Retreg1, Retsat, RGD1563521, RGD1565889, Rhog, Rida, Rnf10, Rsrc2, Sar1b, Scp2, Sdf2l1, Sds, Selenop, Sephs2, Serpina3c, Serpina3m, Serpina3n, Serpini2, Sert1, Sertad1, Sf3b2, Shmt2, Slc10a1, Slc22a1, Slc22a7,
Slc25a30, Slc38a2, Slc39a4, Slc39a8, Slc6a13, Smad5, Sod1, Sparc, Sptbn1, Srrm2, Stac3, Stmn1, SULT1C1, Sult2a1, Sumo3, Swi5, Tagln2, Tln2, Tmem150a, Tmem176a, Tmem256, Tmem50a, Tob2, Tsen34, Ttc13,
Ttn, Txn1, Uba2, Ube2b, Ugdh, Ugp2, Ugt2b15, Upb1, Uqcc2, Urah, Uso1, Usp38, Vegfa, Vtn, Wbp1l, Wbp2, Wfdc2, Xcl1, Xpo1, Ypel3, Zbtb7a, Zfand6, Zfp354a

Gene set: Chlortetracycline-1500 mg/kg in CMC-Rat-Liver-5d
